# JAS07-004

Organism: Homo sapiens
Source: Enrichr library LINCS L1000 Chem Pert Consensus Sigs
Set type: genes differentially expressed after treatment with a drug or compound
Resource: https://maayanlab.cloud/sigcom-lincs/#/Download

Up-regulated or higher (244):
IRS1, NELFCD, ELMO1, MGP, DEPTOR, A2M, RGS16, PIP, BGN, LAMB1, CD200, ANXA3, NPY1R, CPVL, SVIL, ZCCHC24, DIAPH2, CILP, RGS10, FABP4, ATP13A1, PROM1, IL6, CXCL3, GNAS,
RGS5, NDN, MAP2K2, FAM216A, ESR1, SERPINA1, MYH10, HEY1, CTSC, ACAT2, NTRK2, RPL26L1, SLA, RNASET2, CDK4, IGFBP4, ANK2, CHGB, DHDDS, TFF1, ACSL1, CD320, THBS4, PLTP, LRRC17,
HMG20B, ADGRL3, ABCC5, TSPAN5, GEM, LDHB, ACKR1, GPX4, ITM2A, ME2, PILRB, CEP170, PLXDC1, C7, NR2F6, AGTPBP1, IMPDH2, ZFPM2, ID1, PRPF4, SQLE, ZYX, FPR1, FNBP1, TXNDC9,
TFPI2, RGS4, NOTCH3, THEMIS2, RBM34, DNAJC12, SSBP1, FAM120A, MSN, SOBP, ASPN, GLUL, SIRT3, TCF4, PARP2, INPP5F, PITPNC1, PLAT, TSPAN12, PDLIM3, C5AR1, SFRP1, POLG2, PDCD4, SPARCL1,
EIF4B, TESC, LPL, EFHD1, PEG10, METRN, HCK, VOPP1, PLIN1, IGFBP5, ADGRF5, GPR183, CYFIP2, VPS35, AQP1, NLGN4X, ARHGEF9, VWF, SDC2, INHBA, NUP85, ANO1, NPM1, CA12, ANXA1,
PRKACB, LTF, DACT1, FKBP10, PTCH1, ZIC1, SPRY4, ITFG1, MGLL, LSM7, RBBP8, SCGB2A2, CTDNEP1, RNF167, BCL2A1, TIMM9, PLN, VAT1, G0S2, KCNJ16, COL9A3, DYSF, PDGFRL, MCOLN1, HDAC9,
LARP1, SCNN1A, AREG, PTGIS, PODXL, AKAP12, GPER1, RAD23B, PCDH17, EPHX1, FGR, HMGA2, PLIN2, GPM6B, PABPC4, THBS1, RFC5, LAMP5, C3AR1, UCP2, ANXA6, GRAMD2B, ARMC8, LIPG, CBX6,
PTPRD, PFKFB3, GATM, TMT1A, SLC26A2, OLFM1, CYTIP, NCAM1, MMP8, STARD13, PIP5K1C, LEFTY1, SFRP4, TNFAIP6, PEG3, MARCKS, MFAP4, VPS28, BCHE, GFPT2, OXTR, FKBP5, TLE2, LGALS3BP, TLR4,
PCBP1, S100A2, NAP1L3, STK10, RBP1, LAMC2, GJA1, GUCY1A1, TBC1D1, SPARC, TXNIP, PDE1A, SUV39H1, APOD, DEFA4, ADA2, MMP19, CD93, PGLS, PLEK, SCG5, FAM107A, DEPP1, PURA, SERPINA3,
NR2F2, SERPINF1, COL18A1, BSG, BEX1, PLEKHJ1, PGBD5, CD302, SLC38A1, LIPT1, TREM1, ZBTB38, CHD9, GOLGA8A, CADPS2, ID4, IFIT1, HILPDA, SCO2

Down-regulated or lower (247):
ABHD4, SMAD6, DERA, IDH1, PPP1R15A, TMEM131L, PLAC8, NT5E, LGR4, ALDH3A2, TST, DKK3, PI3, CCL20, CLTC, NEO1, PKP1, TMC5, MYBPC1, ADCY7, TUBB2A, HSPH1, LCK, FMO5, NMU,
AAMDC, FOLR1, ABCC1, SOD1, GAB2, STAM, VNN1, LGALS3, IARS2, KLK6, DDX47, DNAJA3, FKBP1B, AK1, PSMB9, FOXF2, PTGDR, DDX3Y, NPY, GABRP, CD52, CHN1, UBR7, SERINC5, GNAI1,
CD9, ACSL3, CHORDC1, TM4SF20, IER2, CEACAM5, USP9Y, TBX3, ASS1, PUF60, KRT81, BEX3, SCAF4, COCH, DIPK1A, TPST2, SGPP1, PRSS21, HPGD, F2RL1, APOA1, ZNF263, IL7, SOX9, ZDHHC13,
C2CD2, TUFT1, MICALL2, SKP2, ANPEP, FGFR2, LSG1, CXADR, TGFBI, HOXC6, HMGCS1, PYCARD, KCTD14, EIF1AY, PHLDA2, SPINK5, ST14, AQP3, BCL11A, KRT8, ORM1, FEZ1, MTERF3, SERPINA5, HAS2,
MMP12, PNOC, PPP1R3C, DNAJB1, LGALS4, SCML1, MAGEA3, AOPEP, ATF3, YES1, PLA2G2A, FGG, VAMP1, PON2, CDH1, ANG, AZGP1, CALR, TOM1L1, HACD2, CSF1, AADAC, KLK10, FMO3, AHSG,
CARD10, HEPH, CANT1, ERBIN, ITPR3, ST6GALNAC5, CRP, HSPA1A, DSTN, CDK19, TMPRSS2, NLRP2, CD99, PIR, ENPP2, RLN1, GATA2, AGAP1, PDGFRA, DCT, RIPK4, BTG3, DCK, HERPUD1, ADAMDEC1,
MAGEA6, SERPINB9, BLNK, S100A10, KLK5, SYBU, PAH, CYB561, CTNND1, PRKCA, KDM5D, TUBA4A, BIK, ABCC4, CRYBG1, TFRC, CNN3, NCAPD3, TFB2M, VPS72, ADRB2, KCTD5, ANGPT1, SPR, APOBEC3G,
GALC, IKBKE, APOB, IER5, SELENBP1, NDUFAB1, TOX3, DUSP14, IGF2BP3, KRT13, S100A14, KAZN, HLA-DQA1, PIN1, PPL, CLIC5, KLK8, MINPP1, TPD52L1, CAST, CHI3L1, TNFAIP2, TMEM158, CASP10, KLK2,
KLK3, PRKD3, PDZK1IP1, CRIP1, GDF15, SPINK1, CXCL11, PRAME, LPAR6, PKP2, MAB21L2, TNFSF4, PSMD2, VAMP3, PMM2, MME, ITGB1, OSTM1, NFATC3, HIC2, KLK11, LGR5, GABRE, ODC1, RPS4Y1,
MT1M, MAMLD1, LGALS2, RND3, FAM111A, NKX3-1, HNMT, GSDMB, PLAU, STAP1, CASP8, LEF1, FGB, C1S, THAP12, CXCL10, CP, FGA, APOA2, GMPR, NSG1, HOXB7
